Gene set: ACVR1 knockdown 96h MCF7
Species: Homo sapiens
Database: Enrichr library L1000 Kinase and GPCR Perturbations
Set type: genes differentially expressed after knockdown, knockout, mutation or overexpression of the named gene
Resource: https://clue.io/

Up-regulated or higher (300):
AAMDC, AANAT, AATF, ABCD1, ACSM1, ACTL7A, AKR7A3, AMACR, AMBN, ANGEL2, ANKHD1, ANO2, APOL3, ASPM, ATP12A, ATP2B3, ATP6V1B1, ATRN, ATXN8OS, BAIAP2, BBS7, BCAT1, BCL2L2, BTG3, BZW2,
C1orf35, C3orf36, CABP2, CABP5, CADM3, CC2D2B, CCDC121, CCDC71, CCDC88C, CCPG1, CD209, CD22, CDKL5, CEP41, CHAF1B, CHRNB4, CLEC4M, CNKSR2, COQ8A, CRHR2, CRKL, CRYL1, CSF3, CTC1, CUL2,
CYP11A1, CYSLTR2, DAB1, DAGLA, DDA1, DKFZP434A062, DLGAP2, DNAJB4, DNAJC6, DOT1L, DPF1, EDA, EDRF1, EEF1E1, EFCAB6, EFNA2, EIF4H, ELOA2, EMX1, FAAP100, FANCA, FASTKD5, FBXW10B, FFAR3, FLJ11710,
FLJ42627, FOXB1, FOXD3, FOXN3-AS2, FZD7, GABRQ, GAD2, GARRE1, GFOD1, GGH, GGT5, GHRH, GJA3, GJA5, GJB1, GLRA2, GNAI1, GPC1, GPR173, GPR68, GRB10, GRID2, GRIN2A, H2AJ, H2BC11,
H2BC12L, H3C7, HAPLN2, HCN4, HDAC11, HEXA-AS1, HLA-DOA, HOXD10, HOXD11, HR44, HS6ST1, HSP90B1, HUNK, IDS, IFI44L, IKZF2, IL13, ITGA5, JMJD4, JPH3, KCND3, KCNK15, KCNV1, KLHL22, KLHL4,
KLRF1, KPLCE, KRTAP1-3, KRTAP4-7, KSR1, LAMC3, LGALS8, LINC01565, LINC02249, LOC100507619, LOC92249, LRP1B, LYPLA1, LZTS1, MAFG, MAGEA11, MAMLD1, MAP3K13, MAPK4, MAPRE3, MASP2, MBNL3, MCHR1, MCTP2, ME2,
MEP1B, METTL5, MGAT3, MINDY3, MLN, MNAT1, MOGAT2, MPHOSPH8, MRPS10, MYO7B, MYO9B, NAT8B, NCKIPSD, NCR1, NDUFA5, NDUFS2, NFKB2, NFYC, NMT1, NMUR1, NOS1, NPBWR2, NR5A1, NTN3, NUP58,
OAZ1, OLIG2, OPN1SW, OR2J2, OR3A1, OR5I1, OTOF, OXT, PAK1, PAK5, PAPPA2, PAX4, PDC, PDHX, PDPK1, PHB2, PIAS4, PITX3, PKNOX2, PLEKHA8P1, PMM1, POLG2, POLRMT, POU2F1, POU3F3,
POU4F1, POU6F1, POU6F2, PPP4R4, PPY2P, PRDM10, PRKAG2, PRLH, PROP1, PRPF6, PSMD5, PTPN14, QTRT1, RABGGTB, RACK1, RAD23B, RARA, RASL10A, RBM12B-AS1, RBMY2FP, RBPJL, RCVRN, REG1CP, REPS1, RER1,
RFX1, RFXAP, RIOK3, RNF13, ROS1, RPL17, RPL3, RPL35A, RPL7, RPL7A, RPL9, RPLP0, RPS4X, RPS7, S1PR2, S1PR4, SAMD9, SAMHD1, SAXO6, SCN2B, SLC12A1, SLC19A2, SLC1A4, SLC1A7, SLC22A8,
SLC49A3, SLC6A5, SLC9A3, SMAD2, SMIM2, SMPDL3B, SNAI1, SOX14, SPIN2A, SPP1, SS18, SSX7, ST8SIA3, STAG3L4, STARD8, TAAR3P, TACR2, TAPT1, TBC1D30, TBCE, TCL6, TEF, TFAP2A, THAP3, TIMM50,
TOP3A, TRIM48, TRMT9B, TRPM1, TSPY1, TUFT1, TXLNG, TXNL4A, UBC, UGGT2, UMOD, UNC93A, USP18, VAV3, VENTX, VSTM4, WSCD2, YIPF4, YJU2, ZBTB16, ZBTB22, ZBTB7B, ZNF174, ZNF440, ZNF692

Down-regulated or lower (300):
ABCB9 ABCF3 ACOT11 ADGRD2 ADORA1 AK5 AKAP10 AKAP4 ANKRD34C AP1S1 APBA1 APEX2 APOBEC2 ARHGAP1 ARHGAP35 ARHGEF1 ARID3B ARMC7 ART3 ASAP2 ATG4B ATP2C1 ATP5PD ATR B3GAT3
BCL7C BMP2K BRD9 C13ORF41 CACNG4 CALCR CALR CARD9 CASKIN2 CDK10 CDK17 CDK3 CDKN2A-AS1 CDKN2D CFL1 CHMP4A CHST15 CLN5 CLUL1 CNPY2 COLQ COPZ1 CPA1 CPEB3 CPLANE1
CPVL CRCP CRYGB CRYZ DCAF1 DCLK2 DDX4 DEFB126 DENND3 DHRS12 DLEC1 DLEU1 DMWD DNAJA4 DNAJC8 DPF2 DVL3 EFEMP2 EFNA3 EIF2B1 EIF4EBP2 EIF5 ELL2 ENDOU ENOPH1
ERG28 ETV2 F12 FAM114A1 FAM131B FCMR FCN2 FGF1 FGF23 FGF6 FGFR1 FTCD GABRB2 GAREM1 GCNT4 GEMIN8 GIGYF2 GNAT1 GPR45 GPX2 GRAP2 GSDMD GSN-AS1 HABP4 HACD3
HAMP HCFC1 HDAC1 HERC3 HGH1 HOXB3 HTR1D IBTK ICMT IDI1 IL25 INE1 INTS5 IRF3 IRF4 IRGC ISCA1 ITGA3 ITGAE ITGB4 IVD KIF1C KIR2DS2 KIR2DS5 KIR3DL1
KLKB1 KLRA1P KRT8 KRT84 LBH LDHAL6B LIMS2 LLGL2 LMAN1L LOC100130331 LPCAT3 LRRC14 LRRFIP2 LSM3 LSR LTBR LYPLA2P1 LZTR1 MAGED1 MALT1 MAP4 ME3 MED16 MGAT2 MGAT4B
MOBP MPV17 MRPS11 MRPS15 MSL2 MSRB2 MTHFR MYO10 NAA15 NACA2 NCBP2 NCBP3 NCOR1 NDUFA9 NDUFAF5 NDUFS7 NDUFS8 NECAB3 NEK1 NFASC NFKBIA NT5M NUP210 NYX OAZ2
OGG1 OPA3 OSBPL3 OSBPL7 P3H4 PAOX PBRM1 PDK2 PDSS2 PHF11 PHLDB1 PI4KB PIN1 PITPNA PLA2G5 PLEKHM1 POLR2I PPFIA4 PPP2R1A PPP4R3A PPP5C PRKACA PRKCD PROZ PRR7
PTBP3 RAB30 RAB40B RAD9A RALGDS RBM5 RETREG1 RHOT2 RMND5B RNF220 RNF40 RPL23A RPL32 RPP30 RPS10 RRAGD RSU1 S100G SAFB SBSPON SCN11A SDHA SELPLG SETD3 SFRP5
SIPA1 SLC24A1 SLC25A31 SLC35B1 SLCO2B1 SMYD5 SNAPC5 SNTA1 SNTB2 SNX29 SP140L SPAG11A SPAM1 SPEF1 SPG21 SPOUT1 SPRED2 SPRING1 SSTR5 ST20 STEEP1 STX17 STX6 SULT4A1 TADA3
TBC1D22A TES TFR2 TGIF2 TMCO1 TMEM106C TMEM123 TMEM143 TMPRSS4 TP53AIP1 TP53TG5 TRAPPC3 TREM2 TRIM26 TRPA1 TRPC4AP TSSC4 TTC23 TWF2 U2SURP UBR4 UROD UROS USB1 USP2
USP32 USP48 USP8 UTS2 VCL VPS13B VWA7 VWA8 WDR18 WIPF2 XPA YIPF1 YTHDF3 ZDHHC3 ZFHX2 ZFHX3 ZFP64 ZMIZ2 ZNF154 ZNF276 ZNF282 ZNF480 ZNF484 ZNF557 ZNF747
